Organism: Homo sapiens
Source: Enrichr library LINCS L1000 Chem Pert
Set type: genes differentially expressed after treatment with a drug or compound
Resource: https://clue.io/

Up-regulated or higher (24):
- DNMT1 (DNA methyltransferase 1)
- IL16 (interleukin 16)
- TCF7 (transcription factor 7)
- PIGF (phosphatidylinositol glycan anchor biosynthesis class F)
- CUL4B (cullin 4B)
- WASHC3 (WASH complex subunit 3)
- CLEC16A (C-type lectin domain containing 16A)
- HAVCR1 (hepatitis A virus cellular receptor 1)
- MARS1 (methionyl-tRNA synthetase 1)
- CFAP68 (cilia and flagella associated protein 68)
- ZSWIM1 (zinc finger SWIM-type containing 1)
- ARHGAP28 (Rho GTPase activating protein 28)
- LIN7A (lin-7 cell polarity scaffold A)
- IL27RA (interleukin 27 receptor subunit alpha)
- AUP1 (AUP1 lipid droplet regulating VLDL assembly factor)
- ZXDB (zinc finger X-linked duplicated B)
- ZWINT (ZW10 interacting kinetochore protein)
- TAX1BP1 (Tax1 binding protein 1)
- DTNA (dystrobrevin alpha)
- NPHP4 (nephrocystin 4)
- RELB (RELB proto-oncogene, NF-kB subunit)
- ZSCAN5A (zinc finger and SCAN domain containing 5A)
- OGFRL1 (opioid growth factor receptor like 1)
- ZXDC (ZXD family zinc finger C)

Down-regulated or lower (17):
ALX3 GYG2 LINC01565 AP1M2 ASGR2 ASH1L KIRREL1 AK2 CALCRL RAB27A CIB2 PTPRJ DYNLL1 BAHD1 BRCA2 APOC4 CCNC

Gene set: CPC017 MCF7 6H-milrinone-10.0
